Gene set: EXO-1
Species: Homo sapiens
Database: Enrichr library LINCS L1000 Chem Pert Consensus Sigs
Set type: genes differentially expressed after treatment with a drug or compound
Resource: https://maayanlab.cloud/sigcom-lincs/#/Download

Up-regulated or higher (247):
ABHD2, ACOX2, ADAM19, ADGRA3, ADGRF5, AGPAT5, AHCY, AKR7A2, ALDH1A3, ANP32B, APRT, ASAP2, ASCL1, ASRGL1, ATXN1, BARD1, BCL11A, BCL2L1, BRD3OS, BTBD3, C2CD2, CCNB2, CCT2, CD7, CDC20,
CDC25B, CDCA4, CELF2, CEMIP, CEP68, CFAP20, CFAP45, CFI, CHCHD7, CHL1, CHST2, CISD1, CLDN10, CLDN3, CLPP, CLU, CMTM6, COBL, COL1A2, COL9A2, CPNE1, CPT1A, CYCS, CYP2J2, DCPH1,
DCUN1D4, DLC1, DMD, DPYSL2, EFHC1, EFHC2, ELK3, ELOVL2, EML1, EMX2, ENC1, EPHB2, EPN2, F2RL1, FAIM, FAM107A, FAM171A1, FAM216A, FANCL, FAR2, FBL, FCGBP, FGF13, FGFR3, FILIP1L,
FOXJ1, FZD10, G3BP2, GALNT6, GIMAP6, GMPR, GNA14, GNAQ, GNG10, GPSM2, GPX1, GRAMD1C, GSTT1, HELLS, HEY1, HLF, HPRT1, HSPA8, IARS2, ID1, ID3, IDH2, IFITM1, IFITM3, IFRD2,
IGFBP2, IL27RA, ISG15, ITM2C, IVD, KCNJ2, KCTD12, KPNA2, L1TD1, LDLRAD4, LEF1, LGR4, LGR5, LIMS1, LMO2, LOXL2, LRP4, LRRC49, LXN, LYPD1, LZTFL1, MB, MECOM, MGLL, MGST2,
MRPL23, MRPS11, MRPS12, MRPS2, MSLN, MT1E, MUC16, MUC2, MYO5C, NACC2, NDP, NDUFS3, NEK3, NELFB, NID1, NINJ2, NOL11, NOP16, NOTCH2, NOTCH2NLA, NPTX2, NT5E, NUDT4, NUP85, NUP93,
OLFM1, OSBPL3, PCCA, PDGFRA, PDLIM2, PDZD2, PELI1, PEX11A, PGLS, PIPOX, PITPNC1, PLK1, PLLP, PNN, POGLUT2, POLE2, POLR2I, PRKCQ, PRMT5, PROM1, PRPS2, PRR5L, PSD3, PSMB8, PTDSS1,
PTGS1, PTPRN2, PUDP, PVALB, QTGAL, RAB15, RAB36, RAB4A, RAMP1, RAP1GAP2, RAPGEF5, RASSF2, RCBTB2, REPIN1, RGS1, RIOX2, RNASET2, RNF167, RNF43, RPS4Y1, RTN1, RUFY3, RUVBL1, SATB2, SCAND1,
SCML1, SERPINA1, SH3TC1, SHCBP1, SLC25A6, SMAD1, SMS, SMYD2, SORL1, SOX17, SPAG16, SPINK4, SPINK5, SPON1, SPRY1, SPRY2, SPRY4, SQLE, STC1, STK10, SYBU, TBC1D4, TBCB, TCTA, TEX10,
TFF3, TGFBI, THAP10, TIMM13, TJP2, TMEM204, TMEM231, TMEM63A, TMT1A, TNFAIP3, TPPP3, TRIM14, TSPAN12, TSPAN5, TSPAN8, UBE2S, UCP2, VANGL1, WFDC2, WWTR1, ZBTB20, ZFYVE21

Down-regulated or lower (247):
FGG GRIA2 ASPN AZU1 FOSL2 FKBP11 CEACAM8 CAV2 NAMPT JCHAIN ISYNA1 FAM3C S100A9 VTCN1 VEGFA TBX3 PDIA6 DST TIPARP ALG8 SQSTM1 GOLT1B CAST PTX3 MBOAT7
CFD BTG1 TPD52L1 SOX11 SERPINB2 FHOD3 BTG3 EREG SVIL AKR1C1 CD52 FLNB TM4SF4 CCL5 CREM GNAS HSPG2 UCHL1 SLC16A1 VAT1 EAF2 PIK3CA SFN FABP4 LUM
S100A12 UAP1 CYP1B1 FNDC3B RNASE2 DHCR7 FADS3 LMOD1 EFR3A CLEC2D CPA3 HSPA13 NME4 ELANE NTS UBE2B DCN DSTN PDXK CEACAM6 CYP11A1 MMP10 TP63 SERINC1 KRT13
MGAM AREG G0S2 TM4SF20 ASNS CXCL13 SCGB1D2 DEFA4 BPI STAT4 AKR1C3 HCFC1R1 AKR1B1 PPL PIK3R1 SEMA3C KRT5 KRT14 VCAM1 EPHX1 DSG3 SLC7A5 PTP4A1 COG5 MGST3
ALOX5AP HMOX1 EGR2 EPS8L2 PRTN3 NUDT3 F13A1 CDK14 KPNA4 GM2A KCNJ15 GALNT14 LDLR HSD3B2 PSG5 TES RRBP1 LTF CYP11B1 PRG2 RBKS OLFML3 RGS13 DDIT3 MCOLN1
PAK1 SERPINB5 S100A7 ANXA5 CCDC88A SCPEP1 FSTL3 MXI1 YIPF5 TRAM1 SCGB2A2 SLC38A2 KCNS3 AKR1B10 NT5DC2 CYB5A NDN ZFP36L2 FGB TUBB6 HBP1 TGFBR3 CTSZ SRC ARMCX6
S100A8 TACSTD2 KRT17 GLA CTSG TCN1 CLCA2 GNA13 CDKN2AIP SMAD7 APOD FBLN1 ITGAM YME1L1 LAMB3 LBP PCNA OLFM4 USP25 PTHLH VPREB3 ELOVL5 CST7 ADAMTS5 MS4A1
NLRP2 ATF4 SLC6A8 DSP IRF6 MMP8 PSMD10 RRAGC KRT7 CCR7 SUPV3L1 TNFSF10 DNAJB9 SFRP1 MALL ALOX5 SYNE2 ANKRD12 NKX3-1 GPNMB AAMDC CAV1 CHGB GABARAPL1 GGCX
HSPB7 ADH1B SPINK1 CXCL10 EIF4G1 CD177 AIM2 STC2 CLC KRT19 FTH1 HPGD SH3BGRL CRISP3 INA JMJD6 CEACAM1 PRAME CLIC3 CSTB AMDHD2 SELENOP ACACA AKR1C2 KRT6A
HOXC6 COL4A5 BEX1 RNASE3 GULP1 ZNF117 KLHL24 IFI30 CRYAB CA2 LMO3 STUB1 GNS MS4A3 ACSL1 LMNA PITX1 TTC3 CCN3 KRT15 RCAN1 RTL8C
